Organism: Homo sapiens
Source: Enrichr library LINCS L1000 Chem Pert
Set type: genes differentially expressed after treatment with a drug or compound
Resource: https://clue.io/

Up-regulated or higher (143):
AASS ABCA4 ABCB4 ACVR1 ADAMTS8 ADCYAP1 ADH5 ADRA1A AKT1 ALDH1L1 ANGEL2 APOE ARHGAP19 ARHGAP22 ARHGDIA ARMC6 BAIAP2 BHLHE40 BIRC2 BRD3OS CALU CAPRIN1 CCKBR CD55 CDKN2D
CEP164 CEP76 CLDND1 CLEC10A CNOT1 CNPPD1 CPD DBP DICER1 DPYSL4 DTNA DTX2 ECHDC2 ENTPD4 ERAL1 ESD FLJ42627 FOXG1 FTSJ1 GHR GNL3L GRN GSG1 GTF2H3 HAVCR1
HEXB HNRNPA3 HNRNPM HTR3A HUNK HUS1 ID3 ID4 IDUA IFNW1 IFT122 IL13RA1 IL16 IMPG1 INF2 ING1 ITCH ITGA2 ITGA5 ITGA6 ITGB1 JMJD7 JUN KAT7 KATNA1
KCNF1 KCNJ12 KDM4A KHDRBS3 KIF22 KIR2DS5 KRT31 LMO4 LOC100499177 MAP2K2 MARS1 MEIS3P1 MLNR MOCS2 MPP3 MS4A12 MT1G MTMR7 MVB12B NBR1 NCR3 NKAPD1 NOP14-AS1 NOX4 NPEPL1
NPHP4 NPRL3 NTRK2 NUP42 OGFOD1 OGFRL1 OTOF PAX4 PCMT1 PLCE1 PLPBP PPFIBP2 PPIA PPP1CC PPP6R1 PRPF18 PRY PSMB5 PTGES PTPRC REEP4 RENBP SLCO5A1 STIMATE SYT1
SYT11 TANK TBC1D1 TCP11L1 TDRD3 TENT4A TLCD3A TRIM13 UCP3 UGT8 UNC93B1 USP15 VAMP2 ZC3H7B ZWILCH ZWINT ZXDB ZXDC

Down-regulated or lower (120):
- CD207 (CD207 molecule)
- STAT5B (signal transducer and activator of transcription 5B)
- ATP5MJ (ATP synthase membrane subunit j)
- BDH1 (3-hydroxybutyrate dehydrogenase 1)
- ASMT (acetylserotonin O-methyltransferase)
- RPN1 (ribophorin I)
- ASGR2 (asialoglycoprotein receptor 2)
- ADGRB1 (adhesion G protein-coupled receptor B1)
- CNIH1 (cornichon family member 1)
- CIRBP (cold inducible RNA binding protein)
- UBE2L6 (ubiquitin conjugating enzyme E2 L6)
- HCG4 (HLA complex group 4)
- CHD7 (chromodomain helicase DNA binding protein 7)
- ASIC1 (acid sensing ion channel subunit 1)
- ARL6IP1 (ARL6 interacting reticulophagy regulator 1)
- GATA3 (GATA binding protein 3)
- KPLCE (KPRP N-terminal and LCE C-terminal like protein)
- AASDHPPT (aminoadipate-semialdehyde dehydrogenase-phosphopantetheinyl transferase)
- APOC4 (apolipoprotein C4)
- DEGS1 (delta 4-desaturase, sphingolipid 1)
- ELK4 (ETS transcription factor ELK4)
- CES3 (carboxylesterase 3)
- BTC (betacellulin)
- DAXX (death domain associated protein)
- EED (embryonic ectoderm development)
- CHIC2 (cysteine rich hydrophobic domain 2)
- CAPNS1 (calpain small subunit 1)
- PIN1 (peptidylprolyl cis/trans isomerase, NIMA-interacting 1)
- TIMM17B (translocase of inner mitochondrial membrane 17B)
- OPLAH (5-oxoprolinase, ATP-hydrolysing)
- BCLAF1 (BCL2 associated transcription factor 1)
- CCL5 (C-C motif chemokine ligand 5)
- ATP6V1D (ATPase H+ transporting V1 subunit D)
- ANXA5 (annexin A5)
- ARRB2 (arrestin beta 2)
- REX1BD (required for excision 1-B domain containing)
- CPNE3 (copine 3)
- GGTLC2 (gamma-glutamyltransferase light chain 2)
- CAPRIN1 (cell cycle associated protein 1)
- FPGT (fucose-1-phosphate guanylyltransferase)
- ACADL (acyl-CoA dehydrogenase long chain)
- DDX27 (DEAD-box helicase 27)
- ARL4C (ARF like GTPase 4C)
- C6orf62 (chromosome 6 open reading frame 62)
- CDKL5 (cyclin dependent kinase like 5)
- ARMH3 (armadillo like helical domain containing 3)
- NEDD4L (NEDD4 like E3 ubiquitin protein ligase)
- CIB2 (calcium and integrin binding family member 2)
- TOR1A (torsin family 1 member A)
- TIMELESS (timeless circadian regulator)
- CLCN6 (Cl-/H+ antiporter 6)
- CRB1 (crumbs cell polarity complex component 1)
- ABRAXAS2 (abraxas 2, BRISC complex subunit)
- GRAMD1C (GRAM domain containing 1C)
- MYL9 (myosin light chain 9)
- FERMT2 (FERM domain containing kindlin 2)
- TFDP1 (transcription factor Dp-1)
- FKBP15 (FKBP prolyl isomerase family member 15)
- GADD45A (growth arrest and DNA damage inducible alpha)
- CHRNG (cholinergic receptor nicotinic gamma subunit)
- CGGBP1 (CGG triplet repeat binding protein 1)
- CD7 (CD7 molecule)
- DSP (desmoplakin)
- FGFR2 (fibroblast growth factor receptor 2)
- HADHB (hydroxyacyl-CoA dehydrogenase trifunctional multienzyme complex subunit beta)
- EEF1D (eukaryotic translation elongation factor 1 delta)
- GFI1B (growth factor independent 1B transcriptional repressor)
- DCP1A (decapping mRNA 1A)
- NOP14-AS1 (NOP14 antisense RNA 1)
- ASPN (asporin)
- LSR (lipolysis stimulated lipoprotein receptor)
- ERAP1 (endoplasmic reticulum aminopeptidase 1)
- CENPM (centromere protein M)
- ATP9A (ATPase phospholipid transporting 9A)
- H2AZ2 (H2A.Z variant histone 2)
- ZMYM2 (zinc finger MYM-type containing 2)
- KYAT3 (kynurenine aminotransferase 3)
- ZC2HC1C (zinc finger C2HC-type containing 1C)
- BMP1 (bone morphogenetic protein 1)
- ARAP2 (ArfGAP with RhoGAP domain, ankyrin repeat and PH domain 2)
- CASP3 (caspase 3)
- PIP4K2B (phosphatidylinositol-5-phosphate 4-kinase type 2 beta)
- FST (follistatin)
- EGFR (epidermal growth factor receptor)
- HROB (homologous recombination factor with OB-fold)
- PSME2 (proteasome activator subunit 2)
- ANKRD12 (ankyrin repeat domain 12)
- BEND5 (BEN domain containing 5)
- DDX19A (DEAD-box helicase 19A)
- GUCY1A2 (guanylate cyclase 1 soluble subunit alpha 2)
- GRK3 (G protein-coupled receptor kinase 3)
- BABAM2 (BRISC and BRCA1 A complex member 2)
- IKBKB (inhibitor of nuclear factor kappa B kinase subunit beta)
- EIF4EBP1 (eukaryotic translation initiation factor 4E binding protein 1)
- ESRRA (estrogen related receptor alpha)
- BAHD1 (bromo adjacent homology domain containing 1)
- COASY (Coenzyme A synthase)
- ASB1 (ankyrin repeat and SOCS box containing 1)
- GCM2 (GCM transcription factor 2)
- ATXN7L1 (ataxin 7 like 1)
- CCZ1 (CCZ1 vacuolar protein trafficking and biogenesis associated)
- CD86 (CD86 molecule)
- AP3S2 (adaptor related protein complex 3 subunit sigma 2)
- CACNB1 (calcium voltage-gated channel auxiliary subunit beta 1)
- CEP135 (centrosomal protein 135)
- RAB27A (RAB27A, member RAS oncogene family)
- CASP10 (caspase 10)
- ANKRD2 (ankyrin repeat domain 2)
- ESS2 (ess-2 spliceosome associated protein)
- CMPK1 (cytidine/uridine monophosphate kinase 1)
- CTNND1 (catenin delta 1)
- RETREG2 (reticulophagy regulator family member 2)
- OXCT1 (3-oxoacid CoA-transferase 1)
- EFCAB14 (EF-hand calcium binding domain 14)
- CHD3 (chromodomain helicase DNA binding protein 3)
- BAD (BCL2 associated agonist of cell death)
- ARID1A (AT-rich interaction domain 1A)
- BRCA2 (BRCA2 DNA repair associated)
- CCDC33 (coiled-coil domain containing 33)
- CASKIN2 (CASK interacting protein 2)

Gene set: CPC008 MCF7 24H-vu0418934-2-10.0
